Increased sensitivity to radiation in CNE2-IR, Ionizing Radiation (IR) 24 Gy
Homo sapiens, BioGRID ORCS

Cells were exposed to 6 Gy/cycle for up to 4 cycles for a possible cumulative dosage of 24 Gy|CNE-2(IR) cells are a subset of CNE-2 (nasopharyngeal carcinoma cell line) that are resistant to radiation

Cells: CNE2-IR (nasopharyngeal carcinoma cell line)
Setup: Radiation Exposure, 2 Months, Ionizing Radiation (IR) 24 Gy
Phenotype: response to radiation
Library: Brunello (human) (CRISPRn, knockout, Cas9)
Format: Pool, negative selection
Genes scored: 19114
Analysis: Differential CRISPR score
Hit criterion: Score.3 (FDR) < 0.01
Study: Shen L (2021), PMID 34907164

Hits (10):
- CDKN2A (cyclin dependent kinase inhibitor 2A): Essentiality Score 1.54e-16
- USP7 (ubiquitin specific peptidase 7): Essentiality Score 4.97e-11
- HAPSTR1 (HUWE1 associated protein modifying stress responses): Essentiality Score 1.5e-09
- DET1 (DET1 partner of COP1 E3 ubiquitin ligase): Essentiality Score 1.68e-09
- ERCC6L2 (ERCC excision repair 6 like 2): Essentiality Score 1.83e-09
- RB1 (RB transcriptional corepressor 1): Essentiality Score 3.73e-09
- COP1 (COP1 E3 ubiquitin ligase): Essentiality Score 8.61e-09
- TIAL1 (TIA1 cytotoxic granule associated RNA binding protein like 1): Essentiality Score 2.95e-07
- LUC7L2 (LUC7 like 2, pre-mRNA splicing factor): Essentiality Score 1.09e-06
- LIN37 (lin-37 DREAM MuvB core complex component): Essentiality Score 1.55e-06
